Organism: Homo sapiens
Source: Enrichr library LINCS L1000 Chem Pert
Set type: genes differentially expressed after treatment with a drug or compound
Resource: https://clue.io/

Up-regulated or higher (21):
- CTTN (cortactin)
- CST6 (cystatin E/M)
- NPHS1 (NPHS1 adhesion molecule, nephrin)
- ANKRA2 (ankyrin repeat family A member 2)
- AMDHD2 (amidohydrolase domain containing 2)
- CACNA1I (calcium voltage-gated channel subunit alpha1 I)
- PTK2B (protein tyrosine kinase 2 beta)
- PROS1 (protein S)
- EI24 (EI24 autophagy associated transmembrane protein)
- EDEM3 (ER degradation enhancing alpha-mannosidase like protein 3)
- ADA (adenosine deaminase)
- METTL4 (methyltransferase 4, N6-adenosine)
- NPHS2 (NPHS2 stomatin family member, podocin)
- BAHCC1 (BAH domain and coiled-coil containing 1)
- CCND2 (cyclin D2)
- SH3BP5 (SH3 domain binding protein 5)
- CDC20 (cell division cycle 20)
- RPAP1 (RNA polymerase II associated protein 1)
- COPZ1 (coat protein complex I subunit zeta 1)
- ADK (adenosine kinase)
- TAF1A (TATA-box binding protein associated factor, RNA polymerase I subunit A)

Down-regulated or lower (23):
- ACTB (actin beta)
- ADAM5 (ADAM metallopeptidase domain 5 (pseudogene))
- ANKHD1 (ankyrin repeat and KH domain containing 1)
- ANXA3 (annexin A3)
- APOC4 (apolipoprotein C4)
- ATP8B4 (ATPase phospholipid transporting 8B4 (putative))
- CES3 (carboxylesterase 3)
- COL4A6 (collagen type IV alpha 6 chain)
- CYP1A1 (cytochrome P450 family 1 subfamily A member 1)
- DCAKD (dephospho-CoA kinase domain containing)
- DPF2 (double PHD fingers 2)
- DUSP3 (dual specificity phosphatase 3)
- GRN (granulin precursor)
- LAGE3 (L antigen family member 3)
- LLPH (LLP homolog, long-term synaptic facilitation factor)
- LSR (lipolysis stimulated lipoprotein receptor)
- MTCL1 (microtubule crosslinking factor 1)
- MYL9 (myosin light chain 9)
- PSME2 (proteasome activator subunit 2)
- RALA (RAS like proto-oncogene A)
- SPINK2 (serine peptidase inhibitor Kazal type 2)
- TM9SF3 (transmembrane 9 superfamily member 3)
- ZNF586 (zinc finger protein 586)

Set: CPC005 MCF7 24H-vegf receptor 3 kinase inhibitor, maz51-10.0
